# RS-I-002-6

Organism: Homo sapiens
Source: Enrichr library LINCS L1000 Chem Pert Consensus Sigs
Set type: genes differentially expressed after treatment with a drug or compound
Resource: https://maayanlab.cloud/sigcom-lincs/#/Download

Up-regulated or higher (245):
ATF5, HSPA6, GCLM, JUNB, BAG3, GLUL, RUNX3, MAP1LC3B, ZFP36, UCHL1, TGFBI, CDKN2AIP, ANGPT2, NQO1, SFPQ, PLIN2, PSMB7, MKNK2, CTH, AKR1B10, KLF10, CRISP3, SF1, RSRC2, GAL,
NFATC3, SCGB2A2, HINT1, CREBBP, MCL1, ATP6V1G1, ID3, ZNF394, CCNL1, IST1, PTP4A1, SERTAD2, PERP, ME1, ARPC5L, CD200, DUSP2, WNT5A, UBR4, KCTD5, TOB2, SLC2A1, CKS2, DNAJB1, AP1G1,
ARID4B, PSMD11, S100A9, UBB, DNAJA1, MMP9, ENPP1, DKK4, MAFG, GADD45B, PLOD2, FASTKD5, G6PD, RAPGEF2, TMEFF1, GLA, PTGES3, MSX1, DIO2, KYNU, SERPINH1, TXNL4B, ZNF586, HSPA5, ZNF165,
ODC1, CRELD2, MPZL2, BAG2, EIF1, AKAP8, CNOT4, ZC3HAV1, HMOX1, EGLN3, ABHD4, CLTC, TMSB15A, ABHD3, SLC7A11, DLX5, RAE1, DDIT4, EPHX1, FTH1, P4HA2, ARHGAP17, TIMP3, SDC3, GBE1,
SQSTM1, NID1, SLC3A2, UFD1, TXNRD1, PSMA7, PMAIP1, CXCL8, ADM, RNF38, SLC30A1, SPEN, EIF4A3, HSPA1A, PLEKHO1, KIF14, ANKRD12, ELL2, KCMF1, SCGB2A1, MT1M, MMP3, CLEC2B, CACYBP, OSER1,
CD99, TCP1, ELANE, VCP, HSPD1, IER5, IFRD1, IDO1, TPP1, EIF5, CA2, TDP2, KLHL21, AKR1C2, RAP2B, UBE2D3, SELE, GABARAPL1, SPRR3, FZD10, TALDO1, FOSL1, NQO2, PEG3, TENT5A,
ARC, DNAJB9, HSPH1, DNTTIP2, MRPL18, FXR1, SAR1A, NUP58, CEACAM1, RLF, JMJD6, CDKN1A, TDO2, ATF4, SFN, MDK, SEC61B, NUP153, RANBP9, FGF2, GNAS, BTG3, FOXF2, CD44, IER2,
PDPN, RGCC, PNP, MAFB, GPM6B, KRT6A, ZNF84, ABCG2, HSP90AA1, CLIC2, KDM2A, NAA16, CLU, EMC3, CTSZ, UGDH, FAM13B, SPAG9, GABPB1, AHSA1, CTSL, ARAP2, PPP1R15A, PELO, RNF138,
FAM53C, HSPA4L, RBM15, ADGRG2, ZNF473, HSPB8, HSPE1, CHORDC1, NXF1, S100P, DNAJB4, CITED2, DDIT3, CBR3, GADD45A, AGO2, CSRP2, THBD, RNF114, DNAJC2, CDC25A, ID1, PGD, NUP50, PIR,
RBBP6, GCLC, STOM, MAPK6, AKR1C1, PRDX1, OLFM1, HIC2, CHST11, TSC22D2, HSP90AB1, HSPA2, BRD2, ECM1, RYBP, ATF3, TXN, HSPA8, S100A8, TUBB2A

Down-regulated or lower (247):
AASDHPPT, ABCA3, ABHD11, ABHD14A, ACOX2, ACP6, ACSF2, ACTR1B, ADA, ADD3, ADGRG6, ADIPOQ, AGR2, AHNAK2, AKR7A2, ALCAM, ALOX5, AMDHD2, AMIGO2, ANOS1, ANXA3, AP1G2, AREG, ARHGAP29, ARHGDIB,
ASCL1, ATP6V0E2, B4GALT7, B4GAT1, BCL2L1, BHLHE41, C7, CAD, CAPG, CCDC85B, CCL20, CCN1, CCN3, CCNB1, CDC20, CDC25B, CDC42EP3, CDK18, CEP55, CHGB, CHRDL1, CHST2, CLDN3, COG2, COL4A3,
CSRP1, CTBP2, CTSH, CXCL5, CYFIP2, DALRD3, DAPK1, DEPTOR, DES, DHCR24, DLD, DPM3, DPYSL2, DVL1, EFEMP1, EFR3A, ELF3, ENPP4, EPB41L4B, EPHA3, EPS15, EPS8L2, ERBB2, ERBB3, EREG,
EXOSC4, FAAH, FAR2, FKBP3, FLNB, FTO, FXYD3, GATA6, GCA, GLOD4, GMPR2, GPD1L, GTPBP8, HACL2, HAUS4, HCFC1R1, HMGN4, HOOK2, IFI6, IFIT1, IFITM2, IFITM3, IGFBP2, IGFBP3, IKBKE,
IMPDH2, INPP5A, ITGA3, JCHAIN, KCNK3, KCTD12, KDELR3, KLHDC2, KRT18, KRT19, KRT7, KRT8, LGALS1, LGALS3BP, LGR5, LPCAT1, LPCAT4, LRFN4, LTBP3, LUM, MACROD1, MAGEA12, MAGEA3, MAGEA6, MAGED1,
MAN1C1, ME3, MET, METTL17, MFAP5, MFGE8, MGP, MLPH, MRTFB, MSRB2, MST1, MTMR11, MX2, MYH10, MYRF, NAV2, NDRG3, NDUFA7, NDUFAF3, NDUFS7, NEBL, NFE2L3, NFKBIA, NIPSNAP1, NIPSNAP2,
NPEPL1, NPY1R, NR2F6, NSMCE4A, NTM, NTS, NUDCD3, NUDT6, OLFM4, OXLD1, PAFAH1B3, PALLD, PAN2, PARP2, PCP4, PDE1A, PEX11B, PFKM, PGGHG, PKIG, PLAT, PNMA2, POLG2, PON2, POP5,
POSTN, POU2AF1, PPFIBP2, PRDX2, PRR7, PRSS23, PRSS3, PSIP1, PTGES2, PTGIS, PYGB, QPCT, RAMP1, RARRES1, RFC3, RFX5, RGS13, RGS4, RIN2, RTN2, SDC4, SEC23A, SFRP1, SHTN1, SIGIRR,
SKAP2, SLC25A12, SLC25A4, SLC4A4, SORBS3, SORD, SORL1, SOX4, SPARC, SPATA20, SRPK2, SRPX, ST6GALNAC5, STUB1, SULF1, SVIL, TARBP1, TBC1D8B, TBL1X, TFF1, THBS2, THYN1, TIMM9, TKTL1, TLR4,
TM7SF2, TMEM135, TMEM14A, TMPRSS3, TNNT1, TNS3, TOP2A, TPCN1, TPM1, TRIM44, TST, TUBA1A, TYRP1, UGT2B28, VCAN, WASHC4, WDR13, WFDC2, WSB1, ZBTB18, ZCCHC24, ZNF185
